# Rnaseq Protected Bap1 Mesc GSE120413 1

Organism: Mus musculus
Source: Enrichr library RNAseq Automatic GEO Signatures Mouse
Set type: genes differentially expressed between conditions of a GEO RNA-seq study

Up-regulated or higher (249):
2210409E12Rik, 9530068E07Rik, A4galt, Abcd1, Acta1, AI661453, Aire, Ak4, Akap1, Alpl, Anxa2, Anxa6, Aqp3, Arhgap23, Arl14epl, Arpc4, Atf7ip, Atp5mc1, AU018091, B3gnt7, B4galnt3, B4galt5, Birc5, Bmerb1, Bmp1,
Bmp8b, Brd1, Bst2, CAAA01093181.2, Calcoco2, Cald1, Ccnd3, Cdkn2a, Cemip2, Chst1, Cited1, Ckb, Coa3, Cobl, Coil, Csrp1, Ctnnal1, Cyth1, Ddx3y, Ddx60, Dlgap3, Dnajc6, Dnmt1, Dnmt3l, Dppa3,
Dtx3l, E2f1, Egr1, Eif2s3y, Elac2, Elobl, Eme1, Eps8l2, Eral1, Erc1, Erdr1x, Esx1, Fat2, Fgfr2, Fhl1, Folr1, Gbp2, Gbp3, Gdf3, Gjb3, Gjb5, Gjc1, Gm12226, Gm2a, Gm8108,
Gpa33, Gpat3, Gprc5a, Gprc5c, Gps2, Gstm3, Hand1, Helz2, Hk1, Hps1, Hs6st1, Hspa1a, Hspa1b, Hspb8, Ifi27, Ifi27l2a, Ifi35, Ifih1, Ifit1, Ifitm1, Ifitm3, Igf2, Igsf3, Igtp, Ildr1,
Irf1, Irf7, Irf9, Irgm1, Irgm2, Isg15, Itgb3, Itpka, Jam2, Jph2, Jpt1, Jun, Kank2, Khdc3, Klf2, Klhl13, Kremen1, Krt18, Krt20, Krt7, Krt8, Ksr1, Lama3, Larp1, Lgals3bp,
Lgals9, Lima1, Limk2, Lpcat1, Med1, Med12l, Mfge8, Mfsd12, Mid1, Mov10, Mreg, Mrps24, Msi2, Mtnap1, Mx2, Mycn, Myl4, Mylpf, Myo10, Nanog, Ncam1, Nfatc2ip, Nmral1, Nnat, Nos1,
Nr5a2, Nuak1, Nynrin, Oas1a, Oas1c, Oas1g, Oas2, Oasl2, Ooep, Parp10, Parp12, Pcsk1n, Pdgfa, Pecam1, Pfkp, Pgs1, Phf11d, Plac8, Pnma5, Pou3f1, Ppp1r9b, Psme2, Ptch1, Pttg1, Pmp22,
Rara, Rasgrp2, Rbm44, Rgcc, Rhox5, Rhox6, Rhox9, Rigi, Rinl, Rnf145, Rptor, Rsad2, Rtp4, Sec16a, Sema3e, Septin4, Serpine1, Sfi1, Sfmbt2, Sgk1, Spp1, Sh3bp5l, Shroom3, Six1, Slc16a3,
Slc1a4, Slc25a20, Slc2a1, Slfn9, Smoc1, Socs3, Sox15, Spc24, Stat1, Stat2, Styxl2, Supt6, Syne2, Syngr2, Tbc1d13, Tdrd12, Tex19.1, Tinagl1, Tk1, Tmem40, Tnrc6c, Tns4, Tpm1, Traip, Trap1a,
Trim21, Trim25, Tro, Tspan9, Tspo2, Ttyh2, Tubb2b, Ubd, Ube2o, Ucp2, Ulk1, Urgcp, Usp18, Usp26, Usp48, Vgll4, Wnt7b, Wwc1, Xbp1, Zc3hav1, Zfp710, Zfp750, Zic2, Znfx1

Down-regulated or lower (249):
2310022B05Rik, Ackr4, Actg1, Adgra2, Akap19, Alyref, Ankrd33b, Ankrd46, Anpep, Apela, Arhgap10, Arhgdia, Armcx3, Arnt, Arrdc2, Arsa, Atp6v0d1, Atp6v1b2, Bahcc1, Bhlhe40, Calr, Capn2, Capns1, Casp3, Cbx2,
Ccdc137, Cd44, Cdc16, Cdca5, Cdh1, Cldn4, Cldn6, Cnppd1, Col1a1, Col1a2, Col4a1, Colgalt1, Coro1a, Cpe, Cpne8, Cripto, Cry1, Ctsh, Ctsl, Cubn, Cxcl16, Dab2, Dact3, Dcxr, Ddb1,
Ddit4, Ddt, Ddx19b, Ddx4, Derl3, Eef1a1, Eif1ax, Eif4a3, Eif4b, Emb, Endov, Engase, Enpp2, Epb41l2, Epcam, Ermp1, Fam110c, Fasn, Fbln2, Fmo1, Fnta, Ftl1, Fundc2, Gaa, Gars1,
Ghitm, Glipr1, GM10040, Gm12669, Gm13057, Gm14494, Gm2026, Gm28661, Gm3173, Gm4366, Gm5641, GM9864, Gnai2, Gnas, Gnpat, Gps1, Gpx2, Grem2, Gria3, H13, H2-Q5, Hbp1, Herpud1, Hmga1b, Hmga2,
Hnrnph3, Homer2, Hsd17b12, Hsf4, Hsp90b1, Hspa5, Hspa9, Ifi30, Igdcc4, Inhba, Insig1, Itgb1, Itpripl2, Jund, Kif1a, Lama1, Laptm4b, Lefty1, Lipg, Litaf, Lox, Lpar2, Lsm6, Lta4h, Mafg,
Bap1, Map1lc3b, Mapkapk3, Mcl1, Mmp13, Mmp2, Mmp25, Msmo1, mt-Co1, mt-Cytb, mt-Nd5, Mthfd1, Mthfd2, Mvd, N4bp2l1, Nedd4, Niban1, Nkx6-3, Noct, Npc1, Nploc4, Nr1d1, Nudt21, Nup133, Nup205,
Ocln, Optn, P4hb, Pabpc1, Pdgfra, Peg10, Per1, Pet117, Pim1, Pitx2, Pla2g12a, Pla2g7, Plcg2, Plekhb1, Plk5, Plod2, Plp2, Plpbp, Plvap, Procr, Prph, Psat1, Ptgs2, Ptp4a1, Ptp4a2,
Ptprn, Pycr1, Pycr2, Rab15, Rac3, Rasd2, Rbm39, Rcbtb2, Rfwd3, Rgs20, Rhou, Rpl10, Rpl7, Rps3a1, Saraf, Sat1, Scd1, Scd2, Serpinb2, Serpinh1, Sf3b3, Sfr1, Sgce, Sgip1, Sgpl1,
Sh2d3c, Slc16a2, Slc1a3, Slc20a1, Slc30a3, Slc38a3, Slc38a6, Slc4a11, Slc4a4, Slc7a5, Slc7a6, Smim7, Snai3, Spib, Sptb, Srgn, Stag2, Suclg2, Syp, Taok3, Tbc1d16, Tcp1, Tead2, Tef, Thbs1,
Timp2, Tiparp, Tlcd3b, Tmem254, Tmem59l, Tmem63a, Tnc, Tnfrsf12a, Tnpo2, Tnpo3, Tomm20, Tpt1, Trh, Trim63, Tspan7, Txnip, Ubr7, Vdac3, Vps36, Wdfy1, Wdr35, Wls, Zcwpw1, Zfp932

Study: GSE120413
